# felodipine-965

Organism: Homo sapiens
Source: Harmonizome dataset CMAP Signatures of Differentially Expressed Genes for Small Molecules
Set type: small molecule perturbation
Association: gene-small molecule associations by differential expression of gene following small molecule perturbation
Measurement: gene expression by microarray

Increased expression (99):
ARC, AREG, ATF3, AURKA, BHLHE40, CDKN2AIP, CEMIP, CGA, CRELD1, CRKL, DDIT3, DDIT4, DLX2, DSCAM, DUSP1, DUSP10, EFNA1, EGR1, ELF3, ETS2, FLOT1, FOS, FOSL1, FOSL2, GADD45A,
GADD45B, GEM, H1-2, H1-3, H2AC11, H2AC13, H2AC6, H2AC8, H2BC10, H2BC11, H2BC17, H2BC21, H2BC7, H2BC8, H3C10, H3C2, H4C8, HBEGF, HERPUD1, HES1, ICAM1, IER2, IER5, IRF1, IRS2,
ISG20, JUN, JUNB, KLF10, KLF2, KLF4, KLF6, MAFF, MAP3K8, MCL1, MED6, MINDY3, MMP19, NAB1, NEDD9, NFKB2, NFKBIA, NFKBIE, NKX3-1, NOCT, NR4A1, NR4A2, NR4A3, OASL, PAQR6,
PER1, PHLDA1, PNRC1, PPP1R15A, PPP4R3A, PTBP2, PVT1, RCAN1, RIGI, RND1, SIK1, SLC7A11, SNAPC3, TIPARP, TNFAIP3, TNFRSF10B, TRA2A, TRIB1, TUFT1, TXNIP, USP36, ZBTB10, ZC3H12A, ZFP36

Decreased expression (99):
- RBL1 (RB transcriptional corepressor like 1)
- ZBTB39 (zinc finger and BTB domain containing 39)
- LYPD1 (LY6/PLAUR domain containing 1)
- KIFC1 (kinesin family member C1)
- FAAP100 (FA core complex associated protein 100)
- DHRS3 (dehydrogenase/reductase 3)
- CALCOCO1 (calcium binding and coiled-coil domain 1)
- TWF2 (twinfilin actin binding protein 2)
- XYLT2 (xylosyltransferase 2)
- PYCR3 (pyrroline-5-carboxylate reductase 3)
- MVD (mevalonate diphosphate decarboxylase)
- RNF31 (ring finger protein 31)
- IFI35 (interferon induced protein 35)
- ARHGEF6 (Rac/Cdc42 guanine nucleotide exchange factor 6)
- RLN2 (relaxin 2)
- TAF15 (TATA-box binding protein associated factor 15)
- DDX54 (DEAD-box helicase 54)
- LYPLA2P1 (LYPLA2 pseudogene 1)
- TPCN1 (two pore segment channel 1)
- ZNF778 (zinc finger protein 778)
- DEPDC1 (DEP domain containing 1)
- FPGT (fucose-1-phosphate guanylyltransferase)
- SREBF1 (sterol regulatory element binding transcription factor 1)
- HPSE (heparanase)
- BMP4 (bone morphogenetic protein 4)
- KCNS3 (potassium voltage-gated channel modifier subfamily S member 3)
- SMG1 (SMG1 nonsense mediated mRNA decay associated PI3K related kinase)
- RETREG1 (reticulophagy regulator 1)
- HECTD3 (HECT domain E3 ubiquitin protein ligase 3)
- GDAP2 (ganglioside induced differentiation associated protein 2)
- CLSPN (claspin)
- CENPQ (centromere protein Q)
- EPHA4 (EPH receptor A4)
- GIT1 (GIT ArfGAP 1)
- BCL11B (BCL11 transcription factor B)
- ARHGAP10 (Rho GTPase activating protein 10)
- WDR25 (WD repeat domain 25)
- SUGP1 (SURP and G-patch domain containing 1)
- MUM1
- CARD8 (caspase recruitment domain family member 8)
- ABHD4 (abhydrolase domain containing 4, N-acyl phospholipase B)
- PARP12 (poly(ADP-ribose) polymerase family member 12)
- IGFLR1 (IGF like family receptor 1)
- ERMAP (erythroblast membrane associated protein (Scianna blood group))
- GPRASP3 (G protein-coupled receptor associated sorting protein family member 3)
- RPL23AP7 (ribosomal protein L23a pseudogene 7)
- ETAA1 (ETAA1 activator of ATR kinase)
- RAB33B (RAB33B, member RAS oncogene family)
- NT5E (5'-nucleotidase ecto)
- GMIP (GEM interacting protein)
- SMPDL3B (sphingomyelin phosphodiesterase acid like 3B)
- PARD6A (par-6 family cell polarity regulator alpha)
- BBC3 (BCL2 binding component 3)
- CROT (carnitine O-octanoyltransferase)
- EHD3 (EH domain containing 3)
- LMNB1 (lamin B1)
- JRKL (JRK like)
- SMPD2 (sphingomyelin phosphodiesterase 2)
- BCL9 (BCL9 transcription coactivator)
- ASPSCR1 (ASPSCR1 tether for SLC2A4, UBX domain containing)
- METTL25B (methyltransferase like 25B)
- DIP2A (DIP2 acetate--CoA ligase A)
- STK16 (serine/threonine kinase 16)
- FBXO3 (F-box protein 3)
- INF2 (inverted formin 2)
- MCOLN1 (mucolipin TRP cation channel 1)
- ARHGDIB (Rho GDP dissociation inhibitor beta)
- FANCE (FA complementation group E)
- GALT (galactose-1-phosphate uridylyltransferase)
- SLC47A1 (solute carrier family 47 member 1)
- ZNF432 (zinc finger protein 432)
- GPRASP1 (G protein-coupled receptor associated sorting protein 1)
- EMSY (EMSY transcriptional repressor, BRCA2 interacting)
- PEX26 (peroxisomal biogenesis factor 26)
- ANKRD36 (ankyrin repeat domain 36)
- ZNF639 (zinc finger protein 639)
- LOC100287590
- TSPAN1 (tetraspanin 1)
- FAAH (fatty acid amide hydrolase)
- MAP7D3 (MAP7 domain containing 3)
- LINC00115 (long independently transcribed non-coding RNA 115)
- ACTR3B (actin related protein 3B)
- WDR4 (WDR4 tRNA N7-guanosine methyltransferase non-catalytic subunit)
- PPP1R13L (protein phosphatase 1 regulatory subunit 13 like)
- ZNF668 (zinc finger protein 668)
- SLC6A14 (solute carrier family 6 member 14)
- TRIM5 (tripartite motif containing 5)
- SPANXC (SPANX family member C)
- APOC1 (apolipoprotein C1)
- ARHGEF10L (Rho guanine nucleotide exchange factor 10 like)
- MTMR6 (myotubularin related protein 6)
- TAP1 (transporter 1, ATP binding cassette subfamily B member)
- KRT13 (keratin 13)
- STAG3L4 (STAG3 cohesin complex component like 4 (pseudogene))
- IPO8 (importin 8)
- CAMTA2 (calmodulin binding transcription activator 2)
- FZD2 (frizzled class receptor 2)
- PLEKHB1 (pleckstrin homology domain containing B1)
- GNAZ (G protein subunit alpha z)
